Organism: Homo sapiens
Source: Harmonizome dataset NIBR DRUG-seq U2OS MoA Box Gene Expression Profiles
Set type: drug perturbation
Association: gene-drug perturbation associations by differential expression of gene following drug perturbation
Measurement: gene expression by RNA-seq

Increased expression (515):
IMPDH2, S100A2, CDPF1, KRT17, SUGCT, RACK1, RPL19, MIMS2, LCE1C, TP53I3, MRPL13, MT1E, FHL2, RPL15, EEF1D, HRNR, KRTAP2-3, RPL13A, RPS9, C19orf33, RPLP1, ZNF581, CCN2, PFDN5, GDF15,
SLC25A3, RPS4X, IL18, RPP25L, BAX, TMEM256, ATP5MC2, SYTL3, HCFC1R1, MT2A, RPL37, CD44, EIF3K, RPS19, RPL7A, MYEOV, CCDC85B, RPLP2, RSL24D1, RPL32, BCL2L1, MDK, UBA52, AIG1, AEN,
RPSA, EIF3L, RPS5, SERPINE1, RPL39L, SLC48A1, ALOX5, RPS11, PHLDA3, UBXN1, SSR3, FDXR, CCDC142, SAC3D1, POLR1D, ATP6V1F, NECTIN4, RPS3, HIGD2A, VSTM1, IER3, ERGIC3, RPL29, TMEM141, TRIP6,
TAGLN, RPL3, RPL10A, C8orf82, RPL30, RPL18, RPL8, ACTG1, SMIM29, RPS6, LGALS7B, CCL3L1, NOP53, SERF2, AMIGO2, RPS15, RPS18, GPX1, RPL11, ALKBH7, PHPT1, S100A6, VIM, CHURC1-FNTB, SMAGP,
GRHL3, CLMB, NNMT, TENM4, NME1-NME2, RNASEH2C, SLC25A6, RPS10, LCE1E, STARD10, EI24, PARD6G, HLA-E, TNFRSF14, RPL14, COMTD1, MUC5AC, COX6B1, TAF10, TGFB1I1, SYTL1, EIF3F, GFER, FUOM, MT3,
GABARAP, AKR1A1, SSR4, PEX39, RPL12, SACK1H, SLC25A5, GSTZ1, CRYBG2, RPLP0, CATSPER1, CSTB, ITGAX, CSKMT, KISS1, TSTD1, RPL27A, PGLS, SDC4, BBC3, NLE1, RFNG, LSM2, SLC33A2, CAMK2N2,
CSNK2B, TSPAN1, APEX1, SCAND1, ETV4, FAU, CCL4, KRT34, CTNNBIP1, RHOC, NME2, CTF1, NT5C, MPG, BLOC1S1, RPL9, SLC25A37, UXT, EIF3D, CREB5, CCL4L2, PRDX5, RPL4, GLRX, RPS24,
PDLIM1, IL11, RPL26, RUNX2, DDTL, WDR13, LETMD1, RPS16, SCRN2, SAT2, ETHE1, NPC2, NUPR1, TMEM134, CSRP1, RPS28, SNX5, GPAA1, RHOF, ZDHHC4, NAXE, RHOG, WDR45, FGF1, URGCP-MRPS24,
RPS2, RPS27L, WDR54, RPL18A, CMBL, C12orf57, TIMP1, NPM3, AHCY, UCP2, TCTA, HDAC5, RPL36, LAMA1, INPP5D, PLK3, COX7A2L, RPS27, AURKAIP1, SELENOW, ZNF593, AGTRAP, SLC52A1, DNPH1, CYFIP2,
ABCB9, COX4I1, CST3, SMIM26, TMEM258, BTG2, CHCHD5, C11orf68, NENF, LRRC75A, PQBP1, RPS23, PPP1R15A, LY6E, GM2A, DDOST, EEF1A1, CST5, RPL35, TADA3, HDDC3, ABHD14A-ACY1, ECSIT, DUSP14, CUEDC2,
MICALL1, VAMP5, CYGB, CRTAP, FTL, SULF2, ZNF219, NOB1, SH3BGRL3, RBMS2, PADI4, MZT2B, PLCD3, CDT1, ZFYVE19, GOLT1A, TMEM219, NINJ1, RASGRF1, LARP6, RBFA, ALPL, AK1, RPS13, RPS8,
OST4, MRPS27, DMAC2, TMEM223, PRCD, LIMS3, CD70, ITM2C, IGFBP7, RPUSD3, GALE, RPS3A, EIF3G, RPL41, SLAMF9, EGFL7, RGL2, CDIP1, RPL38, FAT3, AREG, SDC1, RABAC1, CRYAB, GSTK1,
CLEC11A, HSPA8, NUDT8, HLA-B, GAMT, RAB11FIP3, MMP24, MDP1, PCBP2, GAL3ST4, NPDC1, NSG1, CPNE1, TMEM106C, IDH2, ESRRA, LAMTOR1, PDE6G, GCAT, SPNS1, NCF2, CLTB, DUSP3, EBI3, CCNO,
TMSB10, POLD4, MYL12A, TLCD5, TSLIG3C, TNIP1, RPS15A, CHST8, DOK7, RPP21, RPAIN, SNTA1, INSL4, RPL7, AOX1, LTA4H, NME3, ORAI3, RTL8A, IL24, PARD6A, FAM89B, SNAPC2, RPL28, SELENON,
SURF1, ANXA8L1, COQ4, PPDPF, APLP1, MAFK, ZSCAN2, ARG2, FXYD2, RPL31, MYL6B, C5orf46, LRRC8A, OCIAD2, PLLP, NFKBIL1, REEP2, YBX3, ACTR1B, TRPT1, CLPP, RELB, MIEN1, PPIB, SLC25A11,
NKX2-5, TMEM54, DDX54, TXN2, TOMM20, ADAMTS12, IFFO1, VPS51, SLC25A4, TRAF4, SDHAF1, MYL2, KRT15, PROCR, TRAPPC2L, PSTPIP2, DDRGK1, MAPKAPK3, IQANK1, YIF1A, NLRX1, PCLO, OAF, HMGA1, TRNP1,
MPST, COPRS, DYNLRB1, IFI27L1, ZNF90, EPS8L2, ETNK2, SEL1L3, RNF167, FRMD6, BLVRB, JAGN1, TKT, RABGGTA, UBXN6, MIF4GD, ACD, IL32, UBE2Z, RNASEK, TNS4, FIS1, TMEM120A, TMEM98, SMDT1,
SPAG7, CORO7-PAM16, PDLIM4, RPL34, GAA, REX1BD, TEX264, YPEL3, YDJC, BCKDK, LOXL1, RPS17, CCDC3, TGFA, TAX1BP3, NTPCR, WBP1, EXD3, POLE4, KANK3, FAM120C, MICOS13, GSTM3, RDH10, KLK5,
ATG13, COX6A1, PMM1, EFEMP2, COX5B, RPS21, EXOSC1, BTN3A3, EEF1B2, NXN, DDAH1, P3H2, ARC, ZNF358, LURAP1L, SLC38A1, NME6, MRPS16, COQ8A, LGALS1, JUND, GPR3, SEC14L2, KIFC3, HPCAL1,
PSMD4, TLE5, MDFI, TPGS1, RBMX, LINC02210-CRHR1, KCNC4, MGLL, SLC25A45, ZNF32, RPL22, EDA2R, MMP23B, NAT9, NBEAL1, NACA2, SYT5, DNAJB2, FIBP, FBXO17, DUSP11, CORO2B, AGBL5, ITPA, LRATD1,
IMP4, FMC1-LUC7L2, CUTA, POLL, SLC39A4, KIAA1755, TMEM101, RBCK1, DNPEP, MAP2K3, GMFG, ARHGAP9, PHB2, UNC13D, FCGRT

Decreased expression (473):
DHRS2, HSPA1A, SCD, CDC20, PIF1, SERPINH1, BIRC5, TPM1, DNAJA1, JPT1, TFDP1, MCM3, TUBB4B, TACC3, HNRNPD, MAGED1, TMSB4X, CENPF, CHD4, CDKN3, AURKA, HNRNPAB, KRT10, KIF20A, EWSR1,
PTMA, RRM2, XRCC6, DNAJC5, HNRNPA2B1, TBCD, CLPTM1L, DNAJB1, CDCA3, XPO1, DTYMK, ARL6IP1, SIVA1, KPNB1, ITGAE, BMP4, UBE2C, HDGF, SFPQ, DDIT4, TRA2B, RBM3, SRSF2, EIF5, SREBF1,
PGRMC1, PRPF19, PLCXD1, KTN1, JTB, PSMD8, PGK1, MCM6, ERG28, ZNF749, NUP62, KIF2C, SRSF3, HSP90AA1, BMS1, FUS, CCT7, ZNHIT1, TPX2, GNB1, HJURP, CRELD2, HSPA5, DEF8, LUC7L3,
PSRC1, SRSF7, FASN, GADD45B, MELK, LAPTM4B, SPAG5, SLC25A21, PDXK, SUN2, TPI1, AP1M2, HNRNPDL, SLBP, KIF4A, CYCS, YBX1, TROAP, DHX15, HMGCS1, GLS2, SLC12A7, FDFT1, USP39, HMGB2,
PRDX1, MN1, CCNB1, MCM7, KIF23, KIF22, MRPS34, SET, MKI67, PIKFYVE, ILF3, CCNB2, HSP90B1, ECHS1, NEK2, SEPTIN2, FADS2, HNRNPM, JADE1, KPNA2, RBM14-RBM4, SNRPC, POLR2F, CDC123, LDHA,
MAGEA12, HSP90AB1, UBAP2L, PRAME, RPN1, HMGCR, CKAP5, DNMT1, HSPE1, RRP36, TRMU, MAB21L4, ZCCHC3, STMN1, VCP, DLGAP5, ANP32B, NXF1, RAD23B, ARF3, EIF4G2, ILF2, INSIG1, LRPAP1, YWHAQ,
CXCL14, CDCA8, DYNLL2, CMSS1, SRRT, DAG1, USP5, HACD3, TMED9, FTSJ3, KIF18B, NOP56, CNOT1, CSTF3, UBE2S, ACO1, CHAC1, ESPL1, PLK1, RPL22L1, PSAT1, SH3D19, CENPA, MRGBP, EIF3B,
PRPF8, SNRPB, HNRNPU, CANT1, PGRMC2, MRFAP1, DYNLL1, RBM12, TUBB, SRSF1, LMBR1, SEPHS1, SMG9, SKA2, SRSF9, ARHGAP11A, AAMP, SF1, PIMREG, ELAVL1, CCNA2, DENR, RACGAP1, MRPL20, PRC1,
DHX9, SAMD11, AHSA1, SERTAD4, REPIN1, PPP2CA, STARD8, RTN4, PDIA6, PTOV1, CALM1, GTSE1, HCFC1, HMGB1, TUBA1C, CSE1L, MTCH1, KIFC1, MORF4L1, DHCR7, CALM2, PSMD2, MSMO1, HSD17B4, PAFAH1B2,
KNSTRN, RSRC1, YWHAZ, MYH9, HNRNPLL, JMJD6, IMMP1L, PLIN3, HMMR, LUC7L, POLR2L, TIMM8B, CCT6A, MAPK1IP1L, TCF7L2, PDZD2, MCM5, ZBTB5, TARDBP, MAGEA1, PRPF31, MANF, GID8, ASXL1, SHCBP1,
AKIRIN1, BAZ1B, PITPNB, DBN1, MED4, FAM168B, CCT5, AFG3L2, EFTUD2, FBXO5, TOP2A, LPIN1, RBM8A, SAFB, FZD2, SDF2L1, MCMBP, LMAN2L, PBK, NELFCD, LSM1, LMNB1, CAP1, ATP5PF, USP7,
RHOBTB3, SMIM10L1, CCDC167, ANKRD52, FKBP3, SMARCA4, EIF5AL1, CCNL2, MAPK12, ANKRD11, ACTR2, IDH1, PKNOX1, UBE2L3, KIF11, PSMA7, SRFBP1, EMC1, U2AF2, BUB1B, RNPS1, SRSF4, RNASE12, U2SURP, CKS2,
DNAL1, MRPS7, CCDC85C, ZNF580, RAB10, CAPN2, PPID, ATAD5, CNDP2, ACSL3, EBNA1BP2, EDARADD, NFIB, HNRNPK, LMNB2, SF3B3, MFAP1, TUBD1, BNIP2, ANAPC7, PXMP2, DCP2, DGCR8, RBM6, RHEB,
SACK1D, HAPLN1, TCF25, HNRNPH1, CDKN2C, TRRAP, WDR33, POLR3K, MICOS10, NCAPD2, SLC7A11, PFN2, SRSF6, CENPM, CTNNA1, MAPK9, EDN2, NUDC, UBE2K, SNW1, DDX5, PTGES2, ZNF207, CD81, PTCD3,
CNPY4, MESD, SLTM, TRIP12, MAGEA3, NOLC1, TENT5B, RNASE7, HNRNPA3, ANKHD1-EIF4EBP3, RAB8A, TXNDC5, DKC1, ANP32A, SDHAF2, RAD21, RBM10, GPATCH4, RXYLT1, FEM1B, MED10, MBOAT7, CDC6, SLMAP, SUGP2,
SNRNP70, EPB41L2, CLIC4, HSPB1, PTP4A2, BCOR, EPHB3, LSM6, THY1, TCP1, CBX1, CHKA, CDC25C, SIN3A, SUPT16H, DHCR24, CBX2, PPP4C, CDCA2, CALR, ITGA5, ZW10, GPX8, CKAP2L, TUBA1B,
JPT2, MED6, ORC6, HOXD11, EFNA1, DNAJC7, MOGS, HYOU1, ZNF146, TNS3, SERTAD3, RANBP1, RNASE3, RBM5, TRNAU1AP, GPC6, RSRC2, ZNF395, SS18L2, NCOA5, PLOD1, RBM25, ARPC2, WEE1, ADNP,
CDC25B, PTGES3, CKS1B, PPP2R2A, NSUN2, ST3GAL2, CA12, SREK1, SNRPG, HUWE1, ACTR5, CTR9, MORF4L2, WDR62, JUN, ETF1, TMEM170A, TNRC6B, GRB2, SMC4, MICA, PCF11, ZMIZ1, VAPA, CBX4,
DNAJB6, DDX3X, PFN1, UQCC3, PCMT1, NES, PSMC3, PHF13, TPST2, ATP5MF, SDHA, FANCA, SYNCRIP, CCDC12, ARMCX2, NIPSNAP2, HMGN3, RBFOX2, TIMM23, XPO5, APMAP, BUB1, NUCKS1

Gene set: AD-18-XC14_1uM
Dose=1uM, 10-Deazaaminopterin, Folate Antagonists targeting FOLR1 (Novartis, 100516)
Link: https://pubchem.ncbi.nlm.nih.gov/compound/100516
